# CRCGN008_HEPG2_24H:D04

Organism: Homo sapiens
Source: Harmonizome dataset Carcinogenome Chemical Perturbation Carcinogenicity Signatures
Set type: small molecule perturbation
Association: gene-small molecule perturbation associations by differential expression of gene following small molecule perturbation
Measurement: gene expression by L1000 assay

tetrakis(hydroxymethyl)phosphonium sulfate 5.05 um perturbation at 24 h in HEPG2 (Carcinogenome)

Increased expression (82):
ADRB2, EPHB2, UBQLN2, NUDT9, IKZF1, E2F2, HLA-DMA, BACE2, MYLK, HLA-DRA, RRS1, CBR3, PLA2G2A, BAD, GPATCH8, MAP7, TIAM1, PRR15L, LCN2, CCL2, JADE2, NANOS2, CASP10, STAT3, USP6NL,
COX7B, ADH5, ABCG4, CRTAP, TBP, STXBP2, TBXA2R, CHRNA6, BGLAP, IL13, CRYBB3, CRIPTO3, PSKH1, CD200R1, TULP1, CCKAR, LRP5, NDUFS5, GTF2H5, TNIP1, KHDRBS3, ALOX12, COL2A1, GDPD5, CDX2,
FAM120C, CD40, CRLF1, ITGAL, EPHA3, TRPM8, NLGN3, HLA-DRB4, FANCF, CD70, CYCS, P2RY6, ANGPT4, PRDX4, AAMP, SOD3, NDUFB3, ZNF552, ITK, ICAM4, MPIG6B, ACR, CAMK1D, ZSCAN2, APOL5,
VWA7, GRK3, SPTAN1, CSF1, HSPA1A, TPSG1, ITGA9

Decreased expression (32):
OXA1L, CDC20, SLC25A13, ADI1, LDHD, CNDP2, SLC35F2, PPP2R3C, HACD3, RGS2, CCNB1, GDF15, PRPF4, ST6GALNAC2, RNF167, PSMD10, GRM3, CRK, CHIC2, AGL, CDC25B, ERO1A, FBXL6, SETD5, GLOD4,
NLRP4, FAM32A, CCNH, MEIS2, ANPEP, PROM1, PRPF8
